Gene list: AA-52-JS03_0.1uM
Species: Homo sapiens
Database: Harmonizome dataset NIBR DRUG-seq U2OS MoA Box Gene Expression Profiles
Description: Dose=0.1uM, Combretastatin A4, Microtubule Polymerization Inhibitors targeting TUBA4A, TUBB2A, TUBA1A, TUBA1B, TUBB3, TUBB4A, TUBB4B, TUBB1, TUBB6, TUBA1C, TUBA3E, TUBA3D, TUBB8, TUBB2B, TUBA3C, TUBG1, TUBG2, TUBD1, TUBA8 (Novartis, 5351344)
Link: https://pubchem.ncbi.nlm.nih.gov/compound/5351344
Set type: drug perturbation
Association: gene-drug perturbation associations by differential expression of gene following drug perturbation
Measurement: gene expression by RNA-seq

Increased expression (309):
MT2A, TAGLN, KRT17, ATP6V0B, SSR3, CCL3, PHLDA2, SERPINB2, UPP1, COTL1, BCL2A1, EPHA2, KRTAP2-3, KRT34, NOP16, IL11, HMGA1, IL24, CDC20, PFDN2, HRNR, PHC2, INSL4, CTTN, IRAK1,
CSRP1, TGM2, TIMP1, IL18, FRMD6, TOMM40, TM4SF1, ACTG1, PDLIM4, ZNF598, DVL1, PPIF, TMBIM6, HPCAL1, ESM1, SMAGP, AUP1, ACTG2, CLMB, SDC4, NR4A3, RHOF, NLRP3, SPNS1, PIM3,
ZYX, DUS1L, PLAUR, IMP4, KISS1, CD274, PSMD2, MAPKAPK2, RANGAP1, FGF5, LINC02762, NME1, MAFF, AMPD2, DUSP12, MCL1, DCDC2C, FOSL1, SYTL3, EFHD2, SLC52A2, GLIPR1, C11orf24, RSL1D1, CD44,
CCL3L1, EXT1, OSBP2, FGF1, WDR1, SRMS, MAP2K3, VGF, SCG5, PLEC, ADRM1, CAVIN1, CIB1, MT1E, IPO4, DCBLD2, PCSK7, HSPA8, ALPL, CAPN15, ZNF593, LTBR, FOSB, MED15, EXTL3,
USP36, MYL9, ITGA3, PCID2, TPST1, KIFC3, HBEGF, ETV5, CAMK2N1, ARHGAP22, ERRFI1, VNN1, EIF5AL1, SLAMF9, TAC4, YIF1A, ARPC1B, ANTXR2, TOX4, MTCH1, NIBAN2, SEMA7A, DLGAP4, CAPN2, OSMR,
CORO1C, MYCT1, IMPDH1, TRIB3, FOXD1, SLC35C1, SPHK1, SH3GL1, JMJD6, RFTN1, RAP1GAP2, LETM2, TACC1, TRAF1, BOP1, RNF145, PPP1R18, SLC1A5, ARFGAP1, SPOCD1, CORO2B, CREB5, GPR176, CD59, SEC61A1,
GFPT2, PIEZO1, ITGA5, OLAH, LAMA1, NEDD4L, ACTN4, PXDN, ATG101, MICAL2, LRRC8A, ETV4, PLAU, PPP1R15A, GMNN, RPS19BP1, ROBO4, OCIAD2, CD63, CDH4, FKBP1A, SLC43A3, PTRH2, B4GALT2, CALB2,
YKT6, MAP7D1, TMED3, CSNK1E, PLEKHM2, TRAPPC3, TPM2, ARID5A, MICALL1, TMEM158, MMP24OS, SNU13, EBNA1BP2, TMEM147, TOMM34, HGS, MRTO4, PFN1, MGLL, GPR3, KRT18, MDGA1, AHSA1, SH2D5, CLIC1,
SFT2D1, ANKRD13A, EIF6, MELTF, AREG, LY6K, RELB, CSRNP1, EEF1AKMT4, YRDC, RHOC, TBC1D9B, MRPL15, PPY, SLC25A22, LRRFIP1, TPD52L2, COL13A1, DUSP5, SOWAHC, QSOX1, PLXNA1, CBX6, RABEPK, WDR74,
LRRC38, DHX37, PRELID1, PEA15, G0S2, SMTN, SLC35F6, ZFAND2A, ERCC1, KCNG1, CORO7-PAM16, SAR1A, PYCR1, ITPRIP, DGKD, AXL, MGAT5, GLRX, SMIM13, BCL2L1, TXNL4A, PTDSS1, SLC39A13, ITM2C, MYL7,
TRIM58, NUDC, RND3, ADGRE5, RHOG, NANS, SLC20A1, EHD4, TMX2, MYDGF, BIN3, STX3, DERL1, CCNB1, ISG20, KLF16, HLA-E, DUSP7, TRPM2, CMTM3, PDCD11, HMOX2, KRT15, SLC25A37, DDA1,
DNMBP, SEPTIN9, EXOSC4, TMED2, IL4R, TNIP1, RP9, PAQR3, DUSP3, GRINA, RELT, TPM4, EVA1A, PROSER2, WNK4, CNN1, EMILIN2, MAPKAPK3, TNFRSF10B, GRK6, CLSTN1, TRMT61A, AGO2, PTPRR, LSM10,
PA2G4, MT1H, CHIC2, GRPEL1, SH3BGRL3, ARC, MFSD2B, SLC3A2, ABHD2

Decreased expression (353):
TUBB, BMP4, LOXL4, TUBB4B, TPM1, DHRS2, CXCL14, MAGED1, MCM6, TMSB4X, PCLAF, ID1, EDN2, TUBA3C, PLCXD1, CARHSP1, PDLIM1, CLPTM1L, ZKSCAN2, CYB5A, AKIP1, TUBB2B, TMEM37, HSD17B4, MAB21L4,
MCM5, HSPA1A, RRM2, TRIM16, FXYD6-FXYD2, UCP2, E2F1, DDB2, LMCD1, GADD45B, FOXS1, ARHGEF40, GSTM4, HAPLN1, STMN1, DAAM2, MCM3, BEST1, QPRT, NREP, WNT11, HRCT1, SOX4, CPA4, TOP2A,
SMAD6, TUBA1B, ACAA2, CNFN, GINS2, PLCD1, RNF187, TUBA4A, SAC3D1, PCLO, GSN, ABLIM1, PARP2, C1orf198, ACKR3, F2R, PXMP2, CNPY4, RAB26, OTULINL, SHOC1, MCM7, PMEPA1, VMP1, PLAC8,
NPC2, TPGS2, ALOX5, DUT, FBXO5, SDR39U1, SMAD7, DDIT4, IFT22, SMIM29, KCNMB4, SERTAD4, CENPM, MAGEF1, ZNF467, ANXA8L1, LRIG1, SEPTIN3, MTA3, TUBA1A, TSC22D1, NXN, TYMS, C11orf71, CIRBP,
SVIP, RBP1, KCNJ3, RMI2, JPT1, TMSB15B, NEURL1B, GABARAP, MAGED2, WNT6, CTSL, SYNPO, CXXC5, PRAME, CCDC80, NDN, C19orf81, SCD, ARL4C, FOLR2, RCCD1, DSN1, RCOR3, TUBB2A, ALDH3B1,
KRT8, CASTOR1, PDXK, HBP1, SNRPA, ADGRG1, S100A4, PHGDH, RAB7B, MN1, ATP5IF1, TRIM6-TRIM34, PLK2, HOXC11, ZNF250, RUSC1, LAMTOR4, ZNF33B, NDUFS2, BEX3, SMAP1, ALDH3A2, SH3BGRL, CREB3L4, LAMA5,
OLFML3, MDK, KREMEN2, TNNT2, SYTL1, ING3, TCP11L1, AP1M2, CDC42EP3, ANXA10, SDC2, IMPA2, LRRN1, IP6K2, RPS4X, ZNF16, UBC, CDKN1B, LCTL, CALM2, MTHFD1, AMIGO2, CDC45, NME3, NFKBIA,
NAP1L1, PIF1, HMGN3, POLR2L, GLO1, SCX, ERV3-1, GLIS2, LOC102724023, TK1, ZXDB, KCNH2, OSBPL10, HHATL, SLC25A15, FAM111A, ZMIZ1, PRAG1, ROGDI, SSC4D, APOBEC3B, FZD2, VAMP2, SESN3, SLC12A7,
KHDRBS1, RASA4B, NEFL, GSTA4, KPNA2, CDKN2C, RIMS3, MYH10, GNAS, RAB11FIP4, INPP5D, PHPT1, TGM1, HES6, MINDY4, ARPIN-AP3S2, TRIR, CLDND2, RHOBTB3, RPL5, MUSK, FOXO6, CDK4, PHF21A, PPM1D,
UQCRQ, RPS8, VAMP1, CCNL2, COL1A1, MMD, FES, SREBF1, MFAP2, RPL12, TNNT1, CSNK1G3, CBX5, EPHX1, BICDL1, FTH1, SLC38A2, KHK, DYSF, C2CD3, CRYAB, RARRES2, MXD3, UGP2, NOTCH3,
MOV10, PRPF39, CDKN3, AHNAK2, GPR162, HR, APLP1, FBXO44, RPS27A, CCNG2, MBNL2, FDXR, PRIM1, C14orf132, DNAJC1, IRS1, WTAP, PKD1L2, WFS1, CCDC24, MORF4L1, ARL3, CENPN, NFIA, ZNF487,
TENM3, ATXN3, FGFR2, TCF19, DTX3, PBX1, PFN2, KRT80, BCL2L11, DUSP11, SCRN2, SIVA1, NANOS3, WDR76, RAVER2, PIANP, TFDP2, EEF1D, EVL, GLYAT, RPL23A, PLEKHG4B, RPS3A, DSCC1, IL11RA,
CHD3, IFT52, ECH1, TRIP6, TUBA1C, CTSV, TMEM106C, MEIS1, CCBE1, IDH1, PARD6G, TNNI3, EPB41L1, CACFD1, NANOS1, PIK3R3, ZNF738, HMGB2, ZNF32, KRT10, LDLRAD4, PLEKHG2, KCNK1, BMP5, MOB3B,
RNF150, HNRNPDL, SACK1D, CYB5R5, PIK3IP1, PER3, PINK1, CDCA3, PCNA, FANCF, TP73, CFH, TCEAL6, SALL2, SNRPN, ERG28, TMEM200C, TMPO, CSDC2, SERPINB6, CDKN1C, ACYP1, ARL6IP1, DCTN3, TOMM7,
PHLDB1, ZMYM3, TMEM107
